Organism: Homo sapiens
Source: Enrichr library RNAseq Automatic GEO Signatures Human
Set type: genes differentially expressed between conditions of a GEO RNA-seq study

Up-regulated or higher (250):
ACAP3, ADAM9, AHNAK2, ALDH4A1, AMDHD2, ANGPTL4, AP2A2, ARHGDIA, ARID3A, ARNT, ARVCF, ASAH1, ASF1B, ATG2A, ATOSB, ATP13A2, ATP2B4, ATP6V0E1, B3GNT9, BCORL1, BRI3, BRIP1, BTG3, CALD1, CAMK2D,
CAMK2N1, CAMK2N2, CAPG, CAPN2, CAVIN1, CBLB, CC2D1B, CD164, CD276, CD9, CDKN2C, CDKN2D, CDR2L, CEP250, CIC, CLIC4, CLIP1, CLIP2, CNN2, CNTNAP1, COLGALT1, CORO1C, CREB5, CRIM1, CTC-575D19.1,
DDAH2, DHRS13, DNASE1L1, DUSP1, DUSP16, DUSP3, ECM1, EFNB2, EGLN1, EHD2, EMP3, ERAP1, ERAP2, ERLIN1, EZR, FAM114A1, FGFR1, FLCN, FLNB, FMNL3, FNIP2, FOXD1, FRMD8, FURIN, GLIPR1,
GLMP, GPR153, GPRIN1, GTPBP2, HBEGF, HCFC1R1, HELZ2, HES4, HGSNAT, HMGA2, IGF2R, IL6R, ILK, INSIG1, IQGAP3, ITGA5, ITGB1, ITPR3, KANK2, KCNN4, KCTD7, KIF13B, KLC1, KLF2, KLF3,
KLF6, KLHL22, LASP1, LGALS1, LIX1L, LMNB1, LPIN1, LRRC8A, LRRN4, MAN2B2, MAP1LC3B2, MAP3K3, MAPK11, MAST2, MELTF, MET, MFGE8, MGLL, MICAL2, MICALL1, MKNK2, MMP14, MROH1, MT1L, MT1M,
MTCYBP18, MXD3, MYADM, MYO1C, MYO9B, MYOF, NAGK, NAV2, NEIL3, NFKBIZ, NGEF, NHSL3, NIBAN2, NLGN2, NPTN, NRBP1, NRBP2, NRM, OPTN, OSTM1, P4HA2, PAM, PARP10, PARVA, PBX3,
PCLAF, PCYT2, PDE7A, PIP5KL1, PKD2, PKN3, PLAU, PLCB3, PLCXD1, PLEKHM1, PLOD1, PNPLA6, PPP1R18, PPP2R5B, PSAP, PWWP2A, RAB11FIP5, RAB5B, RABL6, RASA2, RELL2, RETREG2, RHBDF1, RHOB, RNF208,
RNF38, RP5-1187M17.10, RRM2, RUSC1, S100A10, SAMD4A, SCARA3, SDC1, SECTM1, SEMA3C, SEPTIN8, SERP1, SERPINB1, SFN, SFXN3, SH3BGRL3, SIPA1, SIRT2, SLC11A2, SLC17A5, SLC1A4, SLC2A4RG, SLC2A6, SLC31A2, SLC41A3,
SLCO1B3, SMPD1, SNX16, SOAT1, SREBF1, SREBF2, ST6GALNAC4, STMN1, STMN3, STX3, SUN3, TBC1D1, TBC1D2, TBCD, TCF19, TEDC1, TES, TINF2, TK1, TMEM165, TMEM256-PLSCR3, TMEM44, TMSB4X, TNFAIP1, TP73,
TPGS2, TPM4, TRAF5, TRPC4AP, TSC22D1, TSC22D2, TTYH3, TUBB3, TYRO3, UAP1L1, VAT1, VCL, VPS26C, WDFY2, WDR6, WDR62, WEE1, WIPI1, XYLT2, YWHAH, ZFYVE26, ZNF367, ZNF385A, ZNF474, ZSWIM6

Down-regulated or lower (250):
AARS1, ABITRAM, ABLIM1, ACAT1, ACAT2, AGK, AGMAT, AHRR, AIMP1, ALDH9A1, AMPD2, ANP32A, AP3S1, ARHGAP11A, ARL2BP, ARL6, ARMC9, ARRB2, ATP5PO, ATP6V1A, ATP6V1C1, ATPAF1, B4GALT1, BBIP1, BEX3,
BRMS1L, C12orf43, C1orf115, CADM1, CASP3, CBX3, CHMP2B, CINP, CLNS1A, COQ3, CPS1, CRLS1, CSDE1, CXCL16, CYB5D1, DCAF13, DDX10, DDX18, DNAJC12, DNAJC16, DYNC1LI2, EFNA3, EGR1, EGR3, ELL2,
EMC4, EMG1, ENSA, ERGIC1, EXOC1, FAM81A, FAM8A1, FERMT1, FUT4, FXR2, GCSH, GDI2, GEMIN5, GIN1, GLRX, GLUL, GOSR1, GRPEL2, GTPBP4, HDAC3, HGH1, HNRNPR, HOXA7, HSPE1P3, IFT56,
IFT57, INTS4, ISG20L2, IVD, KCNK1, KCTD12, LAMTOR5, LDHA, LEF1, LGALSL, LRATD2, LRRC42, LTA4H, LYAR, LYN, LYSMD2, LZIC, MAD2L1, MAP1LC3B, MEA1, MEST, METAP2, MLLT6, MMUT, MRM1,
MRPL24, MRPL42, MRPS18B, MRPS27, MRPS31, MTCO1P12, MTERF3, MTIF2, MTPN, MTRNR2L4, MYCBP, NANP, NAT10, NDUFA8, NDUFAF1, NDUFAF4, NHP2, NOAZFP, NUS1, PAQR5, PCCB, PES1, PEX5, PFKFB3, PGD,
PGM2, PIK3C2B, PIK3CB, PNO1, PNPO, POLR2K, PPP1CC, PPT2, PRMT5, PSMB5, PSMD10, PTER, PTP4A2, RAC1, RAP1GAP2, RBAK, RBM28, RDH10, RHBDD1, RIMOC1, RNF11, RP3-461F17.3, RPGRIP1L, RPL12P38, RPL21,
RPL8, RPS25, RTN4, RUVBL1, SENP2, SEPHS2, SEPTIN7, SERPINB8, SGMS2, SLAIN2, SLC25A26, SLC35F2, SLC7A2, SLC7A5, SLU7, SNRPB2, SNX10, SOWAHC, SPA17, STIMATE, TBC1D5, TCTN3, TENT5A, TEX261, TFAM,
TFB2M, THADA, THAP5, THEM4, TMED10, TMED7, TMEM123, TMEM156, TOMM22, TP53INP2, TSPYL4, TUBA4A, UBE2G2, UBE2Q1, UBE2W, UBE3C, UBTD2, USP28, USP39, WDFY1, WDR35, WDR75, YWHAG, YWHAQ, ZCCHC4,
ZFP1, ZFP62, ZFP69, ZFP90, ZMAT2, ZNF101, ZNF12, ZNF136, ZNF138, ZNF14, ZNF140, ZNF146, ZNF180, ZNF189, ZNF197, ZNF204P, ZNF23, ZNF25, ZNF252P, ZNF260, ZNF266, ZNF268, ZNF271P, ZNF283, ZNF30,
ZNF32, ZNF33B, ZNF343, ZNF37A, ZNF37BP, ZNF397, ZNF420, ZNF439, ZNF440, ZNF544, ZNF556, ZNF558, ZNF561, ZNF585B, ZNF605, ZNF629, ZNF664, ZNF70, ZNF700, ZNF791, ZNF844, ZNF883, ZNG1A, ZNG1C, ZNG1E

Gene set: Major Determinant Mitotic Fate GSE68219 3
Study: GSE68219
